# CPC006 A549 24H-BRD-A31107743-0.09

Organism: Homo sapiens
Source: Enrichr library LINCS L1000 Chem Pert
Set type: genes differentially expressed after treatment with a drug or compound
Resource: https://clue.io/

Up-regulated or higher (55):
- ABCB6 (ATP binding cassette subfamily B member 6 (LAN blood group))
- AGPAT1 (1-acylglycerol-3-phosphate O-acyltransferase 1)
- ALDH7A1 (aldehyde dehydrogenase 7 family member A1)
- APBA1 (amyloid beta precursor protein binding family A member 1)
- ARFGEF1 (ARF guanine nucleotide exchange factor 1)
- ARFRP1 (ARF related protein 1)
- ARIH1 (ariadne RBR E3 ubiquitin protein ligase 1)
- BTF3P11 (basic transcription factor 3 pseudogene 11)
- C1orf35 (chromosome 1 open reading frame 35)
- C5 (complement C5)
- CA5BP1 (carbonic anhydrase 5B pseudogene 1)
- CALM1 (calmodulin 1)
- CBFA2T3 (CBFA2/RUNX1 partner transcriptional co-repressor 3)
- CCNA2 (cyclin A2)
- CCND3 (cyclin D3)
- CD27 (CD27 molecule)
- CDH3 (cadherin 3)
- CDKN1A (cyclin dependent kinase inhibitor 1A)
- CDKN2A (cyclin dependent kinase inhibitor 2A)
- CHEK2 (checkpoint kinase 2)
- CLDN15 (claudin 15)
- CPSF7 (cleavage and polyadenylation specific factor 7)
- CYLD (CYLD lysine 63 deubiquitinase)
- CYP51A1 (cytochrome P450 family 51 subfamily A member 1)
- DAG1 (dystroglycan 1)
- DCAF10 (DDB1 and CUL4 associated factor 10)
- DDX19A (DEAD-box helicase 19A)
- DLD (dihydrolipoamide dehydrogenase)
- DMWD (DM1 locus, WD repeat containing)
- DNMT3L (DNA methyltransferase 3 like)
- DUSP4 (dual specificity phosphatase 4)
- DYNLL1 (dynein light chain LC8-type 1)
- EFNB1 (ephrin B1)
- ELAC2 (elaC ribonuclease Z 2)
- EPOR (erythropoietin receptor)
- ERG (ETS transcription factor ERG)
- EZH1 (enhancer of zeste 1 polycomb repressive complex 2 subunit)
- FNDC3B (fibronectin type III domain containing 3B)
- FSCN1 (fascin actin-bundling protein 1)
- GCFC2 (GC-rich sequence DNA-binding factor 2)
- GHR (growth hormone receptor)
- GLS (glutaminase)
- GNAS (GNAS complex locus)
- GSTT1 (glutathione S-transferase theta 1)
- HDGFL3 (HDGF like 3)
- HMCES (5-hydroxymethylcytosine binding, ES cell specific)
- HPRT1 (hypoxanthine phosphoribosyltransferase 1)
- NPM1 (nucleophosmin 1)
- NR2E3 (nuclear receptor subfamily 2 group E member 3)
- PAX8 (paired box 8)
- PKP3 (plakophilin 3)
- PTMA (prothymosin alpha)
- RPS6 (ribosomal protein S6)
- RTN3 (reticulon 3)
- SLC14A2 (solute carrier family 14 member 2)

Down-regulated or lower (75):
CDK8, CCL5, ARMH3, ITIH4, POP4, OPRM1, AKR1A1, FMO2, RREB1, COMMD8, CAPN6, CASP10, ATF4, ADAM11, ABCC3, CHIC2, GABRG2, KAZALD1, ERGIC3, COPS7B, CCL17, BABAM2, MACIR, APAF1, ASMTL,
DHRS9, FERMT2, MICALL1, AAK1, DPF2, AKIRIN2-AS1, CLN3, TEAD3, EIF1, CASKIN2, C2CD2, CYP1A1, ANKRD12, CDV3, GCLC, COA1, EP300, ODAD2, TMEM258, ZNF862, CRISP3, IDH2, ATP8B4, CRK, ULK2,
B3GALT1, LSR, ADAP1, PRKCI, CHN1, MEST, CDC25A, MAPK13, ARHGAP35, MARS1, CNOT4, IL27RA, NALF2, CTSE, DTX2, DEFB1, CDC16, COPS8, ASB8, EGFR, AMFR, ZNF821, PIK3R3, AKR1C1, CD81
